Organism: Homo sapiens
Source: Enrichr library RNAseq Automatic GEO Signatures Human
Set type: genes differentially expressed between conditions of a GEO RNA-seq study

Up-regulated or higher (250):
KMT2B PNMA1 CMTM4 RIMS4 ADAMTSL4 TLE3 SH3BP5 ZCCHC14 LRCH4 TMEM79 GYPC GTF3C1 SLC45A4 VASN MSLN TMPRSS13 ST3GAL1 CRAT ZNF808 NPIPA7 ATXN2L ZNF790 SOSTDC1 ZNF14 PER2
LAMA5 CPNE4 KIAA0513 CLEC16A ISL2 PHETA2 ACE2 PDK4 ZNF880 INHBB PRSS8 EEF1A2 POF1B SGSH CD164L2 ADGRL2 PLXNB3 RAB15 ERBB3 RIMS2 VSIG10L EFNA3 LARGE1 ABCC1 SYT12
ADCY6 FKBP9 TP53I11 RNLS SPTBN2 ZNF717 MSLNL FOXP2 ZNF395 GRIN1 C1orf116 EDN1 PLEC CH507-42P11.8 FGFR1 AMFR GPAT2 CBL NCOA2 YBX2 TPCN1 MAN2B2 CACNG4 ID4 COX7A1
ADPRHL1 MGRN1 TMEM63C HIPK2 DUSP1 FOXK1 EPB41L4A CNNM4 NPM2 SPTSSB PREX1 SETD1A LOXL4 MAN2A2 CCN5 PSCA KRT12 VWA1 AMY1B WASL ZNF185 ADAM12 PDXDC2P ACAD10 GAN
FBXL16 IRX5 FAM20C RFX1 ADPRH TMPRSS11D LIMCH1 MYOT ITPRIP TRPM4 HSPG2 LINC03040 KLHL3 SLC6A8 LRP1B FAM50B WNK1 SECTM1 GALNS ID2 INTS1 DOK4 DOP1B CASKIN2 NPNT
SKAP2 MED12 CYBA TSC2 EGFR WWP2 RAB11FIP1 SLC6A14 TSPAN12 BMP5 PRR14L HOXA11 SPG7 HS6ST3 DOCK8 MROH1 PAM SOX9 ARHGAP32 NOMO3 ARFGEF1 SNAI1 CASZ1 TMEM45B QSOX1
DLG5 HMGCLL1 CHST4 IL17RE MAP10 BCO1 TMEM92 FAM13A RASAL1 ANKRD11 CRIP1 ANPEP MAST3 MEGF8 NYNRIN SIM2 GUSB AZGP1 GFOD1 COL1A1 BAG6 PC FBRS GSE1 EFNA5
STARD13 GALC ABCA4 RAPGEF2 CYP1A1 ADGRG1 NRP2 KCTD8 TCAF2 CSPG4 DUSP16 ZNF629 ATP11A MYO5B TCAF1 ELAPOR2 AFF1 CTSB CELSR1 C11orf86 NPY1R GLG1 NSD3 NINL FAM234A
KIAA1549 CDH1 EVPL PADI2 CLCN7 LMTK2 NCCRP1 TGM1 DTX1 LY6D PIEZO1 RREB1 HOMER2 LMBRD1 INSR CSGALNACT1 ATP6V1B1 RPL3P4 AC009237.8 DLX3 ULK1 IRF2BP2 GCA PDE4B TSHZ2
KCNK15 CDC42BPB MYEF2 ZNF502 DDIT4L MARCKSL1 CRAMP1 CYP1B1 FOXI1 SMPDL3B LYNX1 NUCB1 POLR2A ELOVL3 PODXL UBN1 S100P TTC9 MON1B GRHL1 SLC52A3 TSPAN18 AHDC1 KRT86 TMEM170A

Down-regulated or lower (250):
AASS ABCC4 ABTB3 AC013264.1 ACLY ACSS2 ADAMTS1 ADAMTS12 ADH5 AFAP1L2 AGTPBP1 AJUBA AKR1E2 ANAPC16 ANKS6 ANXA8L1 AOPEP APOBEC3C APTX ARHGAP22 ARHGAP25 ARPC2 ARTN ASB9 ATPAF2
AXL BACH2 BAK1 BMERB1 C19orf33 C9orf85 CAPNS2 CARD19 CCDC144A CD226 CDC14B CDC37L1 CDH2 CDK4 CDRT4 CEACAM6 CEMIP CEMIP2 CHST10 CHST7 CIBAR1 CLTA CMBL CMTM7 CNN2
CNN3 CNTNAP3B CNTNAP3P2 COL6A1 CORO1C COXFA4L3 CSMD3 CSRP2 CTD-3105H18.14 CTDSPL CTNNBIP1 CTSC DCTN3 DMRTA1 DNAJB12 DNAJC25-GNG10 DRG2 DSE DZIP1 ECD EGFLAM EIF5A2 ELAVL2 EPB41L2 ERVMER34-1
ETV1 EVC2 F2R FAM149B1 FAM81A FBN2 FCRLA FDPS FERMT1 FIBCD1 FJX1 FNDC10 FPGS FST GALNT12 GJA3 GLE1 GNA15 GNG10 GNG11 GPCPD1 GPX2 GRAP GSDME GTF3C5
H4C2 HLTF HMGA2 HMGB3 HMGCS1 HNMT HNRNPA1P33 HOMER3 HRAS HTR7 IFT74 IGFBP7 IKBIP IL13RA2 INKA1 INPP5D IQCJ-SCHIP1 ISM1 JMJD4 KCNMA1 KLHL4 KRT18 LCP1 LHFPL6 LRRC75A
LSM2 LTBP2 MAMDC2 MAP3K7CL MARCKS MARK1 MCU MED9 MILR1 MMP28 MOB3B MRPL41 MSANTD3 MT1E MTRNR2L1 MTRNR2L11 MVD MVK NCR3LG1 NKX1-2 NME7 NPC2 NRG1 NXN PADI3
PAG1 PANX1 PCDHAC2 PCDHB2 PCDHB3 PCDHB9 PCYT2 PDGFD PDHB PIR PLCH2 PLCXD2 PLPP4 PMP22 POLE3 POLR1E PRKCQ PRNP PROCR PRPSAP2 PRXL2C PSTPIP2 PTHLH PTPRR QNG1
RAB38 RAD23B RADX RASSF6 RGS3 RP11-408P14.1 RP11-701H24.9 RP11-885L14.1 RPS29 RPSAP52 RPSAP54 RRAGA RTL8B RUNX2 SAV1 SCD5 SCN3A SDC1 SEC61B SEMA3D SERPINB13 SFMBT2 SFN SH3TC1 SHMT1
SLC16A2 SLC25A1 SLC2A6 SLC2A9 SLC31A2 SNRPN SPINK5 SPRR2D SSNA1 SUSD5 SYNM SYT16 TBC1D2 TCEAL8 TCEAL9 TECRP1 TEX10 TLR4 TMEM156 TMEM250 TMEM255B TMSB4X TNFRSF6B TRIB2 TRIB3
TRIM16L TRIM7 TRUB2 TSPAN5 TUBB6 TUSC1 UBAC1 UGT1A6 UGT1A7 URM1 VSNL1 WNT7A XDH ZBED2 ZC4H2 ZNF281 ZNF287 ZNF329 ZNF440 ZNF441 ZNF518B ZNF697 ZNF704 ZNF738 ZNF879

Gene set: Selective Non-Coding Rnas Model GSE98393 2
Study: GSE98393
